# BRD-K19958830

Organism: Homo sapiens
Source: Harmonizome dataset LINCS L1000 CMAP Chemical Perturbation Consensus Signatures
Set type: small molecule perturbation
Association: gene-small molecule associations by differential expression of gene following small molecule perturbation
Measurement: gene expression by L1000 assay

Increased expression (205):
RAMP1, SLC26A10P, TSNAXIP1, BBOF1, NMB, ST14, SH2D1A, PCSK1N, IFT52, GALNT12, LRRC23, EFHC2, BMP8A, PLTP, GLUL, SOD1, HOXD11, NINL, FOXC1, ZNF516, CRYL1, TUBA4B, SPP1, UCHL1, ADRB3,
CLDN15, FOXG1, LRRFIP2, DPP6, CD1C, IBSP, DNAAF1, SIAH2, ID2, ASIC4, HIF3A, CBFA2T2, ZNF771, RETREG1, DEXI, SPA17, MNX1, FUCA1, PALLD, MARCHF2, GPX7, CTNNBIP1, HTR2B, DLX5, IRF5,
HOXD10, LZTFL1, CD9, PTPRM, GCHFR, NEDD8, S100P, PLCG1, SEMA6C, MSX1, BCORL1, A4GALT, STK24, TRAPPC9, CA8, TPPP, RETSAT, SCAND2P, MRAS, POLDIP2, HMX1, DEF8, SPACA9, SNTA1, PMM1,
GJA4, ARF5, FCGRT, SPAG11B, GPR162, TSPAN1, MMP14, FGFR3, MYBPC3, CHRNA2, DNAH3, MTCH2, FOLR2, CSGALNACT1, TTLL3, SAT1, HGSNAT, GDE1, ACTR5, HOXA11, GPRIN2, RSPH14, MZT2A, PLA2G10, PLN,
FOXJ1, FURIN, CBR1, STK16, UCP3, CHAF1B, ALPG, DIXDC1, MXRA7, H2AC14, PRSS22, CREBZF, REEP2, SULT1A1, MYCBP, PHYHIP, ADCY6, AGPAT3, GIT1, HLA-DMB, ACVR2B, GID8, GMCL1, PITPNM1, RNF146,
TFDP2, ATP5MG, AGAP2, PMS2P3, PDE9A, RFX2, POU2F2, TMBIM1, SERTAD3, POLR2J, CCNO, ABCG2, RAB5IF, PDE8B, TRAF3IP2, RPL36, ACP5, HSPA14, TPSAB1, SULT1A2, CXCR3, ZFYVE21, XYLB, ZFHX2, MARCHF5,
LGALS3, CIDEC, MGST3, GPX3, CYBRD1, PIERCE1, CTSB, TEKT2, C1orf35, ZMYND10, PARD6A, CETN2, TPSG1, DCTN2, CD5, OSGIN1, CEBPE, SLC22A5, CYP4F12, FLRT1, LRRC42, CACNA1H, GEMIN7, VILL, CCDC85B,
PYY, PPP4C, POR, RBMX2, CRLF1, TGDS, ID1, MGP, GPR137, H2AC25, PIP5K1A, ETHE1, IQCK, P2RX2, CORT, PEAK1, ARL2BP, BFAR, EFEMP1, ELANE, COPZ2, CLDN7, POLR2L, GPR135, EGLN1,
UBA52, BARX2, TCTN3, RHPN1-AS1, CRYZL1

Decreased expression (304):
ASCC3, IL37, IL36G, SCGB2A2, EIF4G2, WWP1, CCDC198, LRTM1, PLK2, PRKAR1A, CMKLR2, FBXW2, FETUB, CMA1, AGL, STK10, SCN11A, CYP3A7, KRTAP9-9, SARS1, HNRNPA2B1, FUT1, HECW1, KLKB1, CAPZA1,
PSG3, GNAT2, PTPRG, PIP, SKIC3, NARS1, CNPY3, RUNX1T1, ALDH7A1, CHAC1, INHBE, PHF24, SLC38A4, GLRA3, UBE3B, ZNF146, AVL9, UBE3A, PEX5L, ARSJ, YIPF4, ATP11B, MYH8, NEK1, TRPM1,
PMCHL1, CNTNAP2, AADAC, CFB, PPEF1, CER1, UGT2B4, KCNB2, FRMPD1, UNC93A, WDR7, CHRM3, KDR, SH3TC2, G6PC1, DUSP6, CPEB3, CYSLTR1, ANGPTL3, GAS2, OTUD4, IL20RA, ACADSB, TCHH, DOCK10,
CRNKL1, DSC1, TES, ITGA4, UFM1, TBCB, LRRC8D, RAP1A, OXTR, RRP15, SCN9A, FGF12, KCNV1, DPYS, IMPG1, ITSN2, SLCO1B1, GRM8, PLXNC1, ACSL1, HTR2C, TRA2B, HNRNPA3P1, ATG10, TAS2R16,
SNX29P2, ANXA9, KARS1, DDX11, NR4A2, F13B, THSD4, GALNT10, DMXL1, SEMG1, CALB1, TSBP1, MKKS, KNG1, SPRY4, CRHBP, RAPGEF4, HNRNPH3, RTN2, ZNF217, B3GALT2, FCN2, RPS6KC1, SH2D3C, RSF1,
CAMSAP2, KIAA0408, RORB, KCNJ2, KCNH6, EIF4E, ESRRG, SUPT7L, GABRG2, KRT23, EXOSC1, FGL2, CYP39A1, ANKRD27, LY6G6C, AGTR1, NOAZFP, PLG, RBM8A, RAP1GDS1, FBXO28, PSORS1C1, SLC34A2, PDE12, MYRIP,
ELAVL2, ZNF81, CALCR, TEAD4, RAB17, PMCH, ZNF214, MACF1, SLC17A1, CNGB1, NOL10, SLC5A1, PTH2R, BDNF, RIC3, INSL3, CSTF2T, LILRA1, PTPRA, DPP4, LPA, ADAMTS20, OR2B2, ZIC3, SPG11,
NBR1, ACSL4, SEC23B, TTBK2, KCTD3, CELF2, PTTG2, CXCR2, KRT14, KNL1, NAV3, PIEZO2, SUPV3L1, AFM, FAM30A, CYP4A11, ACTL6A, CADPS, ABCA12, IFNA6, VNN2, PSMC5, LCOR, SULT1C2, KRTAP1-1,
ADAM23, LPAL2, ATXN3L, GABRB3, ARSL, LCE2B, BPNT1, ATP8A2, MTRR, TRPC4, POLR3G, ELAC2, AFAP1, ERBB3, PRR15L, GALNT8, PTGER2, OPRPN, SRD5A1, UPB1, TERF1, PRKN, NGFR, TRPC5, ZFP69B,
SPO11, ST6GALNAC5, OPN1SW, REEP1, EHHADH, MYBPC2, TDO2, PPIP5K2, SLCO1B3, PXDN, PITX2, YTHDC2, HMGCS2, ZNF549, HOXD1, EPB41L2, TSLIG3A, KRTAP4-7, L1TD1, TFR2, LECT2, SGMS1, TMA16, MIA2, PSMD5,
HNRNPU, RIPOR2, SH2B3, EDNRB, KRT12, RECK, CILK1, ZNF268, MARCKS, MICU1, NUDT15, MORC1, FLOT1, LIG3, RFPL1, NACA2, ZNF682, MTMR7, C9, GRM7, IFNA5, SEH1L, THPO, MEST, VAMP2,
MCFD2, ANGEL2, SLITRK3, ACTR3, KLK6, CDH13, DCHS1, SLC34A1, FKTN, KLF8, TAS2R8, INTS7, ABCB4, ZNF223, ASS1, TRIM22, TBR1, WNT3, FCGR3B, TAF2, SUSD4, SNHG3, SECISBP2, NOX3, PURG,
FEZF2, ITPR2, TMEM214, ZGPAT
